Gene list: BRCA1
Species: Homo sapiens
Database: Harmonizome dataset CM4AI KOLF21J CRISPRi Gene Perturbation Atlas
Description: breast cancer 1, early onset. This gene encodes a nuclear phosphoprotein that plays a role in maintaining genomic stability, and it also acts as a tumor suppressor. The encoded protein combines with other tumor suppressors, DNA damage sensors, and signal transducers to form a large multi-subunit protein complex known as the BRCA1-associated genome surveillance complex (BASC). This gene product associates with RNA polymerase II, and through the C-terminal domain, also interacts with histone deacetylase complexes. This protein thus plays a role in transcription, DNA repair of double-stranded breaks, and recombination. Mutations in this gene are responsible for approximately 40% of inherited breast cancers and more than 80% of inherited breast and ovarian cancers. Alternative splicing plays a role in modulating the subcellular localization and physiological function of this gene. Many alternatively spliced transcript variants, some of which are disease-associated mutations, have been described for this gene, but the full-length natures of only some of these variants has been described. A related pseudogene, which is also located on chromosome 17, has been identified. [provided by RefSeq, May 2009] (NCBI Entrez Gene Database, 672)
Set type: gene perturbation
Association: gene-gene perturbation associations by differential expression of gene A following perturbation of gene B
Measurement: gene expression by RNA-seq

Increased expression (536):
CTSH, CD58, LMF2, TAF4, HADHB, CCDC146, IL34, HUNK, ZNF599, NBPF14, USP35, TBC1D19, GRK4, AP5S1, HSPA1A, KAT2B, PLD1, CRAT, TCF7, TMEM150A, EDEM2, ENOX2, ZNF420, FCHO1, CD22,
ZNF574, CEP76, CCDC22, SLC9A1, MTHFSD, COL5A2, ZDHHC2, KCNN3, SLC6A16, CCDC102B, IPPK, LPAR4, SEC14L5, ADO, HIVEP3, ANKRD29, UBE2D4, NCKIPSD, TM2D2, TM4SF18, DHRS12, RTN1, ZNF410, BOLA1, ODAD4,
SLX9, SUSD3, PLAT, PHC2, IKBKG, RELT, RFX5, BLACAT1, POLR3GL, RIGI, PITPNM1, PLPP6, MACROH2A2, ARFRP1, SLC27A1, ADAMTS1, BCL2L11, ZNF433, MOB2, GPLD1, XIAP, SESN2, ARCN1, UNC5C, NDRG4,
ADGRE2, LNP1, CYB5R1, MN1, NDRG1, CYP2A13, AJUBA, IPO13, NPPC, KDM3A, HRH1, EGFLAM, CDH6, INPPL1, RFK, VCPKMT, UPRT, ZNF746, CGREF1, AKT1S1, PLAGL1, DYRK1B, HEATR9, SEMA6C, SPAM1,
FUCA1, GRHL3, LGI4, HAUS3, H2BC10, ANKRD34B, AKIP1, ZNF230, GPR22, WLS, DOCK6, MED18, OLFM3, EFNA2, HAUS5, SLC26A11, MNS1, MX1, NOA1, TBC1D8B, NOC4L, RPS6KA4, COX18, SH3RF2, ZNF610,
OXTR, TRPV4, CXCL3, HEXIM2, CHGA, ZNF467, NCF2, BOLA2B, HORMAD1, IRAK1, TNNT2, MITF, ZNF468, DCBLD1, PCDHB6, MUC1, KHNYN, BICC1, SH2D5, CCDC62, SULT1A1, SULT1A3, SYCP3, SLC15A2, PJA1,
LRCH4, RNF43, M1AP, KBTBD6, ZNF37A, VDR, SLC16A14, CISD3, MMD2, NEDD4, TFF3, TMPRSS9, CSGALNACT1, SLC1A4, GTF2IRD2, CNIH2, CADM3, GPR39, CC2D1B, AANAT, ZNF527, ZNF607, THBS2, PXDC1, PYROXD2,
CCDC42, CDKL3, COL13A1, PRDM6, SPC24, PILRA, ARL14EPL, LAMA3, BAALC, SPATC1, FKBPL, EFNB1, DIPK1C, ALKAL1, DUSP29, ZFTRAF1, TSBP1, CCNP, MEIOSIN, MARCHF11, H3C11, H3C4, CRIPTO3, ZNG1C, IRAG1,
BRME1, ZNF71, ZNF76, RAMAC, TENT5A, ZSWIM9, MINDY4, TEPSIN, SELENOP, FHIP2B, CFAP418, CARMIL3, CCDC191, KRABD3, CNTRL, PLAUR, SPSB2, E2F6, ZNF432, PCDHB14, MAP1LC3A, CACNA1G, ZBTB12, BIK, FOSL1,
AMBP, ZSWIM1, CDC37L1, ZDHHC19, MICAL2, LOX, PIGH, WEE2, KLHL35, UCK1, FSIP1, SPAG17, ZCWPW2, ZCWPW1, ECT2L, SPDYE3, KLF11, CALCR, ICOSLG, AMY2B, RASAL1, CLSTN3, CYP4V2, ZNF865, GLIPR1L1,
PPM1J, MPPED1, CASKIN2, STARD8, ARFIP2, PACSIN3, FAH, PGF, MEOX2, CATSPER2, HCN4, ING4, STYK1, IFNLR1, MTMR4, OR2A12, C1orf167, ZNF576, FAM162B, RPH3AL, GPR139, TUSC1, PCDH19, CNTLN, APBB3,
HSD17B6, CDH10, BCL2L2, TP53I13, TMEM201, WFDC9, ZNF628, ZNF547, LOC728743, TMEFF2, SNAPC2, COL17A1, RBAK, AEBP1, ZDHHC23, MROH9, PKIG, PNPO, CLDND2, PCDHGA8, SERP2, FAM163A, F11, ERICH5, CNPY4,
NSUN5, DMD, VIL1, PKD1, PCED1A, LLGL1, GAL3ST4, NANP, SMAD9, ACSF2, GANC, HGH1, C12orf60, SLCO2A1, KLHL3, LYG2, TCTN2, ULK3, EFCAB6, EFCAB3, PLCG2, FLVCR2, TAS2R20, FBXL14, NMBR,
C4orf36, PBLD, RAB27A, GPHA2, CDH22, MOK, ZNF114, IFI35, SLC38A8, KLHL17, AOC2, PCSK2, LPAR1, ZNF304, ADRA2C, SYP, ENO4, VGF, BOK, ETV3L, U2AF1L4, PCSK9, ZNF490, TRAIP, SIRPA,
MTCP1, C2orf42, CFH, RELA, ZNF841, ZNF844, CYP27A1, INF2, SNCG, AVIL, C6orf136, KCNV1, PDP2, ACOT11, VAV1, PYGO1, GSTA1, LRRC7, LRRC3, EPHA8, ARL9, MXRA8, P2RX5, GRAPL, PEX11B,
AGBL1, PIK3C2G, TEN1, SEMA7A, STAP2, KCNJ14, SLCO6A1, DNAJB9, FBRS, LOC730098, CREB5, TULP1, ZNF395, C10orf90, CYP7B1, ZNF768, KCNH3, KCNH2, GALNT16, LRRC38, CHAD, CCDC160, SMAGP, LCP1, NOS1,
SSH3, ENC1, TRIB3, MAST3, PATE2, SH2D3C, NAP1L5, BMP6, RASSF7, GPRASP2, AXIN1, TPCN2, SOX10, MORC4, ELL3, EDNRB, PIANP, PLEKHM1, NPIPA8, WDR53, TMCC2, NOXRED1, NRG4, CLPB, B4GAT1,
DNAJC28, C4orf51, PCIF1, HRG, GALNT9, LDHC, ONECUT1, CD109, IKZF1, ZFP36, C5orf47, CPQ, CACNG6, PKLR, FLOT1, DIS3L, ZC3H6, SBDS, MMADHC, PRKACB, STAMBP, IL17RD, STOM, SLC25A51, CCBE1,
RNASEH2C, HECA, PRADC1, POP1, B3GNT7, C2orf76, SEC61G, CCDC25, NPDC1, SLC22A3, SLC2A3, EPHA2, EMC2, TMEM67, BTBD8, ATP5ME, ACD, TMEM42, BMI1, BRD4, TRIM62, OGN, OSBPL2, SUMF2, TSC22D4,
KPNA6, DENND1A, TBC1D16, SCAF11, PPM1L, SFSWAP, CLPTM1, CENPK, GTF3C6, SETD3, UBR3, ZBTB3, PTMA, BTBD9, CEP250, MEA1, DNAAF9, TSPAN14, MAP1B, HUWE1, GTF2H3, RBM42, DCXR, GPATCH2, RPS9,
ATP2C1, GPM6B, EWSR1, CD320, SREBF2, RGS17, RAB8B, SPART, RPS24, P3H1, FAAP20, CLK4, GNAI1, ARLN, COX6B1, DYNLL2, TRIM46, GNA11, P2RX7, IFT56, GOLGA4, LURAP1, CDK16, ZNF787, CDADC1,
RWDD2B, TBC1D12, PTDSS2, TNIP1, THNSL2, M6PR, ZNF608, PRKG1, ZCCHC3, PKIB, GABARAP

Decreased expression (241):
SLC71A1 CRIPT NOM1 BRCA2 SEPTIN3 C15orf40 ZNF878 WDR86 MAP3K3 SLC37A4 STX4 ZNF440 STC2 TTLL7 SPNS1 RPUSD2 RGL2 TPO METTL17 KCNC1 ALDH1L2 MTO1 TMEM54 DTD2 IMPDH1
RASL12 RBSN MSL3 DNAH7 CSTF2 SNX15 NXT2 RBM7 GABRA3 RRAGB GGT7 IFT22 RANBP6 DVL1 ZNF460 CNTN4 TEX264 TSPAN7 WASHC3 PABIR2 ZFTA POMK SLC22A15 ATPAF2 PPP1R18
TNK2 HGS RHOF IKBKB DNER MERTK ZBTB2 NR1H2 ZNF12 ASNSD1 TAFA4 LMNA ANKRD30BL GFM2 ZMIZ2 C15orf61 CCDC180 SLK RIC8A SPINK8 ITGA3 B3GAT3 SERINC1 NODAL GPS1
E2F5 ZHX2 SYNRG PTAR1 MAST4 DGLUCY NDUFV1 MKRN1 PAFAH1B1 DMAC2 HSPA13 DNAJB1 WWC3 AADAT GSTZ1 TRAPPC3 CNOT10 CEP152 MCCC2 TMEM39A SYNPO2 KCNN2 PTPRK TRIM59 WASHC4
IRX2 ZNF654 VAMP3 OSER1 SERINC2 MBD2 PSMD8 CTNNA3 RSBN1L FCGRT HACE1 COL6A1 PSMC3IP SDHAF4 WDR45 NDUFAF7 B4GALT4 DNAJC16 CLASRP MCAT LAMTOR3 ELMOD2 DTNBP1 FMNL3 NCOA7
KCTD13 RBPJ GBE1 PEX2 TBK1 RTTN VPS52 CWF19L2 MCUR1 PEX5L IGSF21 HDDC2 RPL6 SFXN2 ZDHHC9 SPSB3 CEBPB NAP1L3 CHERP BRSK1 SLC25A12 NUBP2 CBLL1 PLEKHH1 ZNF677
GNE ZC3H12C METRN RIOX2 ERVH48-1 ITPRID2 FOXN2 DTWD1 TMEM60 CHST7 TMC7 RUMY4 CADM4 ARHGEF19 ALDH2 CEP85 DECR1 NUP210L ATAT1 MIMS2 HECTD2 UBE2G1 CNIH4 QSER1 SNRPD3
EMC3 DGUOK PHAF1 AK6 TMED8 POLK SERINC3 CPSF1 CBLC RTEL1 GRM7 MED23 PGP NGRN ACOXL BAG4 CENPC ZNF791 SQSTM1 MRPS34 MCF2L2 SYT6 EPCAM HIF1AN SUMO3
CDK5RAP2 TNFAIP6 CYLD CAPN7 EFHC1 LINC02983 H2AC11 PLK4 EDARADD MEPCE TIMM29 ACVR1B MBTPS2 SLC16A9 TSHZ2 EFEMP1 FXR2 FGD5 SACK1B ABHD13 NEXN TOB1 ZNF8 PBXIP1 KDM4B
UEVLD SPAG16 TMEM92 DSTYK TICRR ZNF253 PSME1 SSB FAM169A KRT19 SLC35E3 TMEM243 DNAJB6 GRINA APAF1 DELE1
